# CRCGN017_MCF10A.TP53.M_24H:M14

Organism: Homo sapiens
Source: Harmonizome dataset Carcinogenome Chemical Perturbation Carcinogenicity Signatures
Set type: small molecule perturbation
Association: gene-small molecule perturbation associations by differential expression of gene following small molecule perturbation
Measurement: gene expression by L1000 assay

2-amino-5-(5-nitro-2-furyl)-1,3,4-oxadiazole 33.32 um perturbation at 24 h in MCF10A.TP53.M (Carcinogenome)

Increased expression (10):
- AGL (amylo-alpha-1,6-glucosidase and 4-alpha-glucanotransferase)
- TXNRD1 (thioredoxin reductase 1)
- CXCR4 (C-X-C motif chemokine receptor 4)
- TBX2 (T-box transcription factor 2)
- WIF1 (Wnt inhibitory factor 1)
- SLC25A14 (solute carrier family 25 member 14)
- OLFML2B (olfactomedin like 2B)
- HMOX1 (heme oxygenase 1)
- PRKCQ (protein kinase C theta)
- SATB1 (SATB homeobox 1)

Decreased expression (31):
NPDC1, CDKN1B, PMM2, DERA, GOLT1B, HACD3, CDC20, KRT14, CMAS, RECQL, TRAPPC3, KCND2, RPIA, CASD1, PRUNE2, NT5E, VDAC1, NINL, ZNF510, GOLGA1, ANAPC2, ERC2, TAF7L, MRPS15, NEUROD1,
PRPF4, SZT2, MAOB, GABRA6, CLCN2, CCNG2
